Organism: Homo sapiens
Source: Enrichr library LINCS L1000 Chem Pert
Set type: genes differentially expressed after treatment with a drug or compound
Resource: https://clue.io/

Up-regulated or higher (101):
- CHAC1 (ChaC glutathione specific gamma-glutamylcyclotransferase 1)
- GLS (glutaminase)
- TSC22D3 (TSC22 domain family member 3)
- CSTA (cystatin A)
- IGLV3-19 (immunoglobulin lambda variable 3-19)
- HTATIP2 (HIV-1 Tat interactive protein 2)
- ARMCX6 (armadillo repeat containing X-linked 6)
- MAGED2 (MAGE family member D2)
- CLGN (calmegin)
- EPHX1 (epoxide hydrolase 1)
- CCL18 (C-C motif chemokine ligand 18)
- IGHM (immunoglobulin heavy constant mu)
- CDH1 (cadherin 1)
- CAPN1 (calpain 1)
- DDIT3 (DNA damage inducible transcript 3)
- RHOQ (ras homolog family member Q)
- SHANK2 (SH3 and multiple ankyrin repeat domains 2)
- SHMT2 (serine hydroxymethyltransferase 2)
- SCNN1A (sodium channel epithelial 1 subunit alpha)
- MME (membrane metalloendopeptidase)
- BLVRB (biliverdin reductase B)
- CYP1A1 (cytochrome P450 family 1 subfamily A member 1)
- NEAT1 (nuclear paraspeckle assembly transcript 1)
- CAST (calpastatin)
- NIBAN1 (niban apoptosis regulator 1)
- HERPUD1 (homocysteine inducible ER protein with ubiquitin like domain 1)
- KLF6 (KLF transcription factor 6)
- NUPR1 (nuclear protein 1, transcriptional regulator)
- XIST (X inactive specific transcript)
- AARS1 (alanyl-tRNA synthetase 1)
- SLPI (secretory leukocyte peptidase inhibitor)
- LCN2 (lipocalin 2)
- DEFB1 (defensin beta 1)
- FXYD2 (FXYD domain containing ion transport regulator 2)
- GLUL (glutamate-ammonia ligase)
- IDH1 (isocitrate dehydrogenase (NADP(+)) 1)
- LDOC1 (LDOC1 regulator of NFKB signaling)
- H2AC6 (H2A clustered histone 6)
- DPP4 (dipeptidyl peptidase 4)
- IGLV2-23 (immunoglobulin lambda variable 2-23)
- SLC7A11 (solute carrier family 7 member 11)
- SLC7A7 (solute carrier family 7 member 7)
- DSTN (destrin, actin depolymerizing factor)
- MUC1 (mucin 1, cell surface associated)
- PCK2 (phosphoenolpyruvate carboxykinase 2, mitochondrial)
- TRAK2 (trafficking kinesin protein 2)
- GARS1 (glycyl-tRNA synthetase 1)
- ABCC5 (ATP binding cassette subfamily C member 5)
- ASS1 (argininosuccinate synthase 1)
- AHNAK (AHNAK nucleoprotein)
- ATF3 (activating transcription factor 3)
- SULT1C2 (sulfotransferase family 1C member 2)
- HMOX1 (heme oxygenase 1)
- PYCR1 (pyrroline-5-carboxylate reductase 1)
- AKR1C3 (aldo-keto reductase family 1 member C3)
- ALDH1A1 (aldehyde dehydrogenase 1 family member A1)
- ATF4 (activating transcription factor 4)
- TRIB3 (tribbles pseudokinase 3)
- CEBPG (CCAAT enhancer binding protein gamma)
- LAMP1 (lysosome associated membrane protein 1)
- RRAGD (Ras related GTP binding D)
- LAMP2 (lysosome associated membrane protein 2)
- SELENOP (selenoprotein P)
- PSAT1 (phosphoserine aminotransferase 1)
- IGL (immunoglobulin lambda locus)
- IGKC (immunoglobulin kappa constant)
- SARS1 (seryl-tRNA synthetase 1)
- TCTA (T cell leukemia translocation altered)
- AKR1C2 (aldo-keto reductase family 1 member C2)
- WFDC2 (WAP four-disulfide core domain 2)
- RABAC1 (Rab acceptor 1)
- IGLJ3 (immunoglobulin lambda joining 3)
- FTH1 (ferritin heavy chain 1)
- ADRB2 (adrenoceptor beta 2)
- CRYAB (crystallin alpha B)
- UBE2J1 (ubiquitin conjugating enzyme E2 J1)
- CCNG2 (cyclin G2)
- CYBB (cytochrome b-245 beta chain)
- IGKV4-1 (immunoglobulin kappa variable 4-1)
- CLU (clusterin)
- LGALS3 (galectin 3)
- IFI30 (IFI30 lysosomal thiol reductase)
- CAPG (capping actin protein, gelsolin like)
- KLHL24 (kelch like family member 24)
- CARS1 (cysteinyl-tRNA synthetase 1)
- CRIP1 (cysteine rich protein 1)
- CBS (cystathionine beta-synthase)
- AKR1C1 (aldo-keto reductase family 1 member C1)
- TNFSF10 (TNF superfamily member 10)
- IGKV1-5 (immunoglobulin kappa variable 1-5)
- CCPG1 (cell cycle progression 1)
- VAT1 (vesicle amine transport 1)
- STC2 (stanniocalcin 2)
- GRB10 (growth factor receptor bound protein 10)
- ANXA4 (annexin A4)
- CFD (complement factor D)
- H2BC5 (H2B clustered histone 5)
- PPL (periplakin)
- IDS (iduronate 2-sulfatase)
- ASNS (asparagine synthetase (glutamine-hydrolyzing))
- JCHAIN (joining chain of multimeric IgA and IgM)

Down-regulated or lower (112):
TIMELESS, HMGB2, ZWINT, DUSP6, TNC, DLGAP5, MELK, CDCA4, MCM5, SERPINE2, CCND1, RAD51AP1, DBF4, TUBG1, GINS2, KIF11, POLE2, HELLS, DHFR, TMEM97, BIRC5, EZH2, YKT6, NASP, NCAPG,
FLRT2, EXO1, H4C3, MCM7, RFC4, HNRNPAB, RRM2, CXCL8, SPARC, ORC6, ATAD2, UGCG, SUV39H1, TMEM45A, TFAP2B, FEN1, IL13RA2, PCNA, PLOD2, MARCKSL1, CDK1, IFI16, TUBB4B, MCM10, NCAPG2,
PTPRZ1, NEMP1, PRC1, HJURP, UNG, RGS2, CXCL1, DONSON, GMNN, SHCBP1, MAD2L1, MSH6, MCM3, PBK, CDC6, ASF1B, TCN1, CHEK2, IFRD2, TOP2A, H2AX, SFRP1, ANP32E, CDC7, DDX3Y,
SLCO4A1, TACC3, PTCH1, RNASEH2A, RFC2, CENPU, FOSL1, SMC4, OLFM1, CCNA2, DNAJC9, BRCA1, MCM4, KIF20A, CDC25A, GINS1, CCL2, HSPA2, LIG1, BUB1, PRIM1, NUSAP1, SMC2, CTPS1, SPC25,
SRSF7, DTL, CCP110, PHLDA2, BTG3, CCNE2, MCM6, DNMT1, FANCI, VRK1, MCM2, TYMS

Set: LJP005 HCC515 24H-neratinib-0.37
